Organism: Homo sapiens
Source: Enrichr library LINCS L1000 Chem Pert
Set type: genes differentially expressed after treatment with a drug or compound
Resource: https://clue.io/

Up-regulated or higher (53):
GGCX CEP68 ZSWIM1 IGKC KCNMA1 ASAP2 ZNF329 PDE4A TAF6 FOXC2 DNMT1 ZKSCAN5 ENSA ABL1 CORO1A ARPC2 WSB1 CACYBP BATF HUS1 NPHP4 H2BC8 CLU PGAM1 ZWINT
SLC27A3 ST8SIA3 CD7 MIA2 PNMA2 ITPR1 ZSCAN5A CDC40 NPAS2 NAXD TAX1BP1 ZWILCH ENTREP3 ATP2A3 GMNN LSM14A DNAI2 MSX1 ICAM2 ZSCAN2 HSPA1L DICER1 ITGB2 DSG2 GRIK1
CBFA2T2 CCL17 FUBP1

Down-regulated or lower (26):
- AAGAB (alpha and gamma adaptin binding protein)
- ABCC3 (ATP binding cassette subfamily C member 3)
- ACVR1B (activin A receptor type 1B)
- ALDH6A1 (aldehyde dehydrogenase 6 family member A1)
- APOA1 (apolipoprotein A1)
- ATP2B4 (ATPase plasma membrane Ca2+ transporting 4)
- ATP8B2 (ATPase phospholipid transporting 8B2)
- BBX (BBX high mobility group box domain containing)
- BLK (BLK proto-oncogene, Src family tyrosine kinase)
- CACNA1I (calcium voltage-gated channel subunit alpha1 I)
- CAT (catalase)
- CDADC1 (cytidine and dCMP deaminase domain containing 1)
- CHD7 (chromodomain helicase DNA binding protein 7)
- CLCNKB (chloride voltage-gated channel Kb)
- CLDN5 (claudin 5)
- CLDN7 (claudin 7)
- CREBZF (CREB/ATF bZIP transcription factor)
- FEZ2 (fasciculation and elongation protein zeta 2)
- GATA3 (GATA binding protein 3)
- GHRHR (growth hormone releasing hormone receptor)
- HEG1 (heart development protein with EGF like domains 1)
- NTRK2 (neurotrophic receptor tyrosine kinase 2)
- REX1BD (required for excision 1-B domain containing)
- RSRP1 (arginine and serine rich protein 1)
- TEX10 (testis expressed 10)
- UTP25 (UTP25 small subunit processome component)

Set: CPC018 MCF7 24H-maprotiline hydrochloride-10.0
